# Genes Up-Regulated In CPSF6 Binding Sites In MEFs From Mbnl1/2 KO Myotonic Dystrophy Mice Vs WT Mice GSE60487

Organism: Homo sapiens
Source: Enrichr library HDSigDB Human 2021
Set type: gene signatures collected for Huntington's disease research
Resource: https://www.hdinhd.org/

Genes (190):
HAUS6, HAUS8, CDH11, CDK17, CENPU, EML5, RUNX3, LRP6, LRRC75B, NCK1, CNEP1R1, HIP1, B3GNT2, RFWD3, MT-TE, RNF19B, RORB, IFT172, CADM1, MSH5, NMT2, MIB1, NECAP1, UTY, CELSR2,
XPR1, PDIK1L, ADGRL1, POLB, UBXN7, WDPCP, CPT1A, COPS7A, LPAR3, DAZAP2, SPTSSA, PURA, RACK1, SNAP23, CHST1, DHX30, CEP89, ARHGAP11A, TIA1, HRAS, GSPT1, CPSF6, SYNE2, CLUH, DNASE2,
TSC22D2, COL8A2, ZNF462, ALX4, SKIL, PI4KB, HUNK, FOXP1, BIRC8, SLC35A3, DEGS2, ALX1, KLHDC2, RNPS1, ELMO3, TUBA1A, HOXC6, SUGT1, ELF2, KDM6A, MET, FLT1, CD2AP, UBA52, SORBS2,
FUBP1, SCRN1, SUGP2, PPM1E, PLXND1, QKI, TERF2, MKI67, PITX2, NEURL1B, SNX27, TOP2A, PPP1R16A, PKN1, MUTYH, MAML3, DNTTIP2, TENM3, SLC31A1, DYRK1A, YY1, GINS2, CARHSP1, HOXB4, ELAVL1,
HOXB5, ATP13A3, SCARB1, PAX3, CREBBP, ECD, DAB2, AKAP12, CSGALNACT2, TENT4B, PLXNA2, KIF2A, SLC25A46, PLOD2, NR4A2, SLX4, SRSF3, EML4, TMPO, OLFML2B, FOXP2, STX17, SLF2, PRKD3, CREBRF,
ZBTB1, FNBP1, AKAP11, TTC3, PTPRZ1, DEK, LAP3, ASF1B, SEC62, SIX2, ZNF148, P2RX4, SH3D19, VPS35, ZFHX4, GLOD4, ARMCX4, ZC3H6, CEP70, FLT4, U2SURP, ANKRD12, STMN1, LARP4, LIFR,
ATP6AP1, MAPK8IP1, USP6NL, MEG3, APPBP2, HACD4, ANKH, PTPRJ, MEG8, SLC9A6, SETD3, NUBP1, ENO1, DOCK3, USP7, USP14, EPAS1, XIAP, HOXB6, PTGIS, FARP2, EXOC6B, CUX1, RNY1, USP10,
CBX5, PPP2CA, STXBP1, CDIP1, ZC3H7A, CLMN, PBX3, SLC30A4, RICTOR, FMOD, TUBA1B, SMC4, NCOA3, MATR3, NAA15

Study: GSE60487
